# MGS1354 Murine male age12wk tib anterior day14 post glycerol injection v day0 GSE45577

Organism: Mus musculus
Source: Enrichr library SysMyo Muscle Gene Sets
Set type: genes differentially expressed in disease samples or models against controls
Resource: http://sys-myo.rhcloud.com/

Down-regulated or lower (71):
1700096K18Rik, 2310047D07Rik, 2310065F04Rik, 4930453N24Rik, A230009B12Rik, Abhd5, Acot2, AI317395, Alpl, Atf5, Atpaf1, B330016D10Rik, BC052040, Bckdhb, Bola3, C030034I22Rik, Ces1e, Cfap68, Chpt1, Ciao2b, Dapp1, Dgat2, Dglucy, Dpp9, E230013L22Rik,
Ebag9, Egf, Epha7, Ephx2, Fbxo32, Fgf1, Ggt7, Gm11517, Hnmt, Itga4, Kazald1, Lmbrd1, Lmtk2, Megf11, Mgst1, Miga1, Oaz3, Otub2, Parp6, Pdk1, Pdzrn3, Phc1, Plbd1, Ppip5k1, Ppp1r15a,
Prodh, Prxl2a, Ralgapa2, Rasd2, Rilpl1, Rorc, Rpl15, Slc18a2, Slc35g1, Snph, Sord, Tdrkh, Tmem134, Tmem268, Tmem8b, Tsga10, Unc5a, Upf2, Zfp106, Zfp180, Zfp691

Study: GSE45577
